Set: CHKB
Species: Homo sapiens
Database: Harmonizome dataset LINCS L1000 CMAP CRISPR Knockout Consensus Signatures
Description: choline kinase beta. Choline kinase (CK) and ethanolamine kinase (EK) catalyze the phosphorylation of choline/ethanolamine to phosphocholine/phosphoethanolamine. This is the first enzyme in the biosynthesis of phosphatidylcholine/phosphatidylethanolamine in all animal cells. The highly purified CKs from mammalian sources and their recombinant gene products have been shown to have EK activity also, indicating that both activities reside on the same protein. The choline kinase-like protein encoded by CHKL belongs to the choline/ethanolamine kinase family; however, its exact function is not known. Read-through transcripts are expressed from this locus that include exons from the downstream CPT1B locus. [provided by RefSeq, Jun 2009] (NCBI Entrez Gene Database, 1120)
Link: https://ncbi.nlm.nih.gov/gene/1120
Set type: gene perturbation
Association: gene-gene associations by differential expression of gene A following perturbation of gene B
Measurement: gene expression by L1000 assay

Increased expression (236):
RPS4Y1, OLFM4, NELL2, CEACAM5, MGP, CSTA, NVL, ANPEP, IGFBP2, SPINT2, SORL1, EIF1AY, DEGS1, RARRES1, LYZ, TACSTD2, SLC39A8, CDC20, CLEC11A, POSTN, SCNN1A, S100A8, SRGN, BHLHE41, CCN2,
SKIC8, SPARC, MNAT1, CSGALNACT1, LGALS13, CETN2, H2AZ2, LIMCH1, RPIA, LCN2, JCHAIN, KCTD12, ZNF185, KIF20A, SVIL, LTA4H, KDM5D, TFF1, NEBL, PPP1R3C, AEBP1, KRT19, ACP3, XK, TFF3,
RGCC, RFC5, CDH1, LMNB1, LCP1, SLC3A1, FERMT1, SCRIB, HS2ST1, NEDD9, MDFIC, ITGAE, IDH2, BGN, CDC42, CA2, PTPRK, DCXR, PLK1, KLHL23, MSMB, NR2F1, PXMP2, HMGB2, CIAO3,
CSRP3, RPS6KA2, ODC1, LSM5, IMPA2, MSLN, CCNA2, CDKN1B, TOR1A, SUB1, CRYBG1, ALDH5A1, DERA, NUDT21, ANOS1, MT1M, MPP1, KLK2, TSPAN7, EPCAM, OIP5, MTERF3, MMP12, PTCH1, SMAD6,
SERPINB6, SRC, WFDC1, SEH1L, KLK3, LRP4, PPP3CB, ANP32A, PAK1, RXYLT1, AMACR, CPB1, FBP1, PUF60, ID4, PRDX2, PALLD, DLGAP5, PLCB1, VIM, TBC1D31, AQP3, TAF9B, PCCA, ACSM3,
CCNB2, TMT1A, TMEM100, C7, ABCG1, GATM, AKR7A2, CTSZ, TSPAN12, P3H2, GALNT6, HAT1, PBX1, RNPS1, DCK, PLS1, TGFA, PENK, ARL6IP1, LXN, NQO2, CFD, TMEM106C, GNAQ, LYPLA1,
NRIP3, AGTPBP1, MCM6, SEPHS1, POLE2, ARL3, TUBA1A, COMMD8, RAB25, PRC1, SPAG1, NETO2, MYB, IFT57, RAD23B, CCDC92, NDNF, THAP12, MSH2, SRSF3, SNCA, KRAS, ADD3, RETREG1, SERINC5,
NPR3, CXCL1, HEY1, EMILIN1, PRUNE2, TSEN2, NKX3-1, S100A12, COG2, CLDN3, ASH2L, SYBU, MATN2, ERLIN2, SLC4A4, ALCAM, DDAH2, GREM1, HSDL2, PDSS1, SYNE2, FANCE, CAMK2N1, NDRG1, GUCY2C,
ZNF184, PCNX4, CCDC91, EXPH5, CD9, HADHA, COPS4, EPHB2, SLC37A4, SLC26A2, ATP2C2, PLPP3, FABP1, XPO7, DACH1, LEF1, PAK1IP1, SLC44A4, KRT13, VDAC1, SIX1, ENO2, LTBP2, MYBL1, UAP1,
ITM2C, GMDS, BPGM, OLFML3, CDS1, SH3YL1, STEAP1, BANK1, ARMCX2, ZMIZ1, ID3

Decreased expression (228):
IFI44L, XIC, ISG15, HMGCS1, OXA1L, CADM1, PEG10, DUSP2, CXCL13, HPGD, IFI6, TUBB2A, CHAC1, MYBPC1, GRN, HSD17B2, HSPA1A, SPRED2, RTN2, MFAP5, IFI27, CDKN1A, AIM2, GLS, MT1E,
GEM, RNASE1, HSPA6, DUSP5, SIK1, KLK10, LGALS3BP, PDE4DIP, EREG, PERP, PON2, ZIC1, NEAT1, HSPB1, KRT7, STC2, KLF9, MX1, L1CAM, DNAJA3, IRF7, DKK1, CCL8, FKBP1B, IFIT1,
CLTB, ATF3, DMTF1, IFIT3, ASS1, SLC7A5, AKR1C2, BIK, OAS2, TGFBI, ENPP1, PEG3, CXADR, LIF, POLR2D, SCPEP1, CP, PLCXD1, GOLGA8A, NIT1, MVP, ORM1, TCIM, NCF1C, SGCE,
ISG20, GADD45A, DCT, IFI35, SP110, ECM1, S100P, EGR3, SERPINB2, INHBB, FILIP1L, CXCL10, PKD1P1, MTA1, MAN2A1, ATOX1, ITGA3, TENT5A, TUBB2B, LY6E, THBS2, BRD4, NPIPB3, ACTB, PPP1R15A,
GNAS, EPHA2, DDX21, IFI44, PPIF, IFITM3, F2RL1, AREG, MAPK6, PKM, CRABP1, CRYAB, ZBED2, EPHX1, HNMT, ARPP19, MIR22HG, FN1, SLC16A1, IL6R, SPINK1, PHLDA2, HELZ, CHI3L1, HMOX1,
CREM, XAF1, PLIN2, RGS16, FOSL2, SPON2, EGR1, NCSTN, VGLL4, GLRX, CCL19, AMIGO2, JUNB, OAS1, DDR2, KDM6A, STAM, SLC35G2, C3, IL1RN, SQSTM1, PUDP, SLN, RFTN1, EGR2,
AKR1C1, MMP3, LY96, CD55, RSAD2, PRDX1, TTR, SUPV3L1, GJA1, IL11, ATP6V0E1, CFB, DAAM2, DHRS2, C1S, H2BC5, ZYX, APOB, TM4SF4, DYNLL1, IRF9, GPNMB, REC8, CST1, PON3,
PPP1R1A, EIF1AX, HERC6, PGGHG, BEX1, CCDC86, FAM50A, MTUS1, PLXNB2, CCL21, PLP1, SERPINB5, TSC22D2, ARPC1B, LSP1, MAGEA3, SLC7A8, ADM, AKR1C3, IL32, POU2AF1, STC1, PLAAT3, DSE, MET,
MAFB, QPRT, ANKRD11, AKAP12, TPP1, SCAF4, MBNL2, MELK, CLEC2B, IDO1, LAPTM4B, TNFRSF10B, RPS27L, IL1R2, DDX3X, HSPA2, APOH, ANKRD10, TPD52L1, TYR, SLC75A1, HSPH1, TUBA4A, RGL1, PHACTR2,
SLC67A1, MALT1, TNIP1
